Compound: AH-23848
Species: Homo sapiens
Database: DSigDB
Evidence: expression signature from Connectivity Map microarrays

Down in MCF7 cells (19):
- ACTB (actin beta)
- ANP32A (acidic nuclear phosphoprotein 32 family member A)
- CA12 (carbonic anhydrase 12)
- CLDN3 (claudin 3)
- CRK (CRK proto-oncogene, adaptor protein)
- EIF5A (eukaryotic translation initiation factor 5A)
- ENO1 (enolase 1)
- GAPDH (glyceraldehyde-3-phosphate dehydrogenase)
- HIRA (histone cell cycle regulator)
- MUC1 (mucin 1, cell surface associated)
- PDAP1 (PDGFA associated protein 1)
- PIP5K1A (phosphatidylinositol-4-phosphate 5-kinase type 1 alpha)
- POLR2E (RNA polymerase II, I and III subunit E)
- PPIF (peptidylprolyl isomerase F)
- RCC1 (regulator of chromosome condensation 1)
- SDHC (succinate dehydrogenase complex subunit C)
- SMG7 (SMG7 nonsense mediated mRNA decay factor)
- TAGLN2 (transgelin 2)
- USP10 (ubiquitin specific peptidase 10)

Down in PC3 cells (3):
TOB2, APP, ANAPC5

Up in PC3 cells (116):
- SGK3 (serum/glucocorticoid regulated kinase family member 3)
- NIP7 (nucleolar pre-rRNA processing protein NIP7)
- NUBPL (NUBP iron-sulfur cluster assembly factor, mitochondrial)
- YIPF5 (Yip1 domain family member 5)
- PDLIM5 (PDZ and LIM domain 5)
- PMS2CL (PMS2 C-terminal like (pseudogene))
- EIF3I (eukaryotic translation initiation factor 3 subunit I)
- BAX (BCL2 associated X, apoptosis regulator)
- MED6 (mediator complex subunit 6)
- EIF2S3 (eukaryotic translation initiation factor 2 subunit gamma)
- PPIA (peptidylprolyl isomerase A)
- TUBD1 (tubulin delta 1)
- TRIM16 (tripartite motif containing 16)
- NCALD (neurocalcin delta)
- ZKSCAN1 (zinc finger with KRAB and SCAN domains 1)
- CEP152 (centrosomal protein 152)
- APH1A (aph-1A gamma-secretase subunit)
- SIM2 (SIM bHLH transcription factor 2)
- EYA4 (EYA transcriptional coactivator and phosphatase 4)
- COG5 (component of oligomeric golgi complex 5)
- HMGCS1 (3-hydroxy-3-methylglutaryl-CoA synthase 1)
- ASB8 (ankyrin repeat and SOCS box containing 8)
- F2R (coagulation factor II thrombin receptor)
- GINS4 (GINS complex subunit 4)
- TGOLN2 (trans-golgi network protein 2)
- MAGT1 (magnesium transporter 1)
- NAA40 (N-alpha-acetyltransferase 40, NatD catalytic subunit)
- RGS12 (regulator of G protein signaling 12)
- LOC101060363
- NME6 (NME/NM23 nucleoside diphosphate kinase 6)
- ZNF44 (zinc finger protein 44)
- DBF4B (DBF4B-CDC7 kinase regulatory subunit)
- ZNF430 (zinc finger protein 430)
- ORAI2 (ORAI calcium release-activated calcium modulator 2)
- ZNF451 (zinc finger protein 451)
- GLTP (glycolipid transfer protein)
- ATM (ATM serine/threonine kinase)
- SLC39A7 (solute carrier family 39 member 7)
- PMS2 (PMS1 homolog 2, mismatch repair system component)
- PPP3R1 (protein phosphatase 3 regulatory subunit B, alpha)
- GTPBP4 (GTP binding protein 4)
- SLC7A11 (solute carrier family 7 member 11)
- LRRFIP1 (LRR binding FLII interacting protein 1)
- ADAT1 (adenosine deaminase tRNA specific 1)
- SMG7 (SMG7 nonsense mediated mRNA decay factor)
- RSL1D1 (ribosomal L1 domain containing 1)
- CRK (CRK proto-oncogene, adaptor protein)
- TFAP2A (transcription factor AP-2 alpha)
- AKIRIN1 (akirin 1)
- DCAF16 (DDB1 and CUL4 associated factor 16)
- LARS1 (leucyl-tRNA synthetase 1)
- LOC101060181
- C8orf44-SGK3 (C8orf44-SGK3 readthrough)
- RDH11 (retinol dehydrogenase 11)
- KPNA6 (karyopherin subunit alpha 6)
- CHD4 (chromodomain helicase DNA binding protein 4)
- ZNF91 (zinc finger protein 91)
- PRRG4 (proline rich and Gla domain 4)
- DENND4C (DENN domain containing 4C)
- ZNF652 (zinc finger protein 652)
- PPID (peptidylprolyl isomerase D)
- MAGOH (mago homolog, exon junction complex subunit)
- LDLR (low density lipoprotein receptor)
- RBBP5 (RB binding protein 5, histone lysine methyltransferase complex subunit)
- PIP5K1A (phosphatidylinositol-4-phosphate 5-kinase type 1 alpha)
- CSTF2T (cleavage stimulation factor subunit 2 tau variant)
- LRRC37A3 (leucine rich repeat containing 37 member A3)
- GNL3L (G protein nucleolar 3 like)
- CTSZ (cathepsin Z)
- LMNB1 (lamin B1)
- MSL2 (MSL complex subunit 2)
- CYRIB (CYFIP related Rac1 interactor B)
- USP14 (ubiquitin specific peptidase 14)
- RHOBTB3 (Rho related BTB domain containing 3)
- JUN (Jun proto-oncogene, AP-1 transcription factor subunit)
- SPATS2L (spermatogenesis associated serine rich 2 like)
- SS18 (SS18 subunit of BAF chromatin remodeling complex)
- DEGS1 (delta 4-desaturase, sphingolipid 1)
- ZNF394 (zinc finger protein 394)
- CDC6 (cell division cycle 6)
- NABP2 (nucleic acid binding protein 2)
- PHACTR4 (phosphatase and actin regulator 4)
- HIRA (histone cell cycle regulator)
- RAB3B (RAB3B, member RAS oncogene family)
- HMOX1 (heme oxygenase 1)
- GUSBP9 (GUSB pseudogene 9)
- SKIL (SKI like proto-oncogene)
- STX16 (syntaxin 16)
- ATP6V1A (ATPase H+ transporting V1 subunit A)
- COA7 (cytochrome c oxidase assembly factor 7)
- KIFC1 (kinesin family member C1)
- PFDN6 (prefoldin subunit 6)
- SMG1 (SMG1 nonsense mediated mRNA decay associated PI3K related kinase)
- AK2 (adenylate kinase 2)
- GUSBP3 (GUSB pseudogene 3)
- FKBP14 (FKBP prolyl isomerase 14)
- RFC2 (replication factor C subunit 2)
- TTF1 (transcription termination factor 1)
- RIOK3 (RIO kinase 3)
- RCC1 (regulator of chromosome condensation 1)
- CPT2 (carnitine palmitoyltransferase 2)
- AP1S1 (adaptor related protein complex 1 subunit sigma 1)
- DCAF10 (DDB1 and CUL4 associated factor 10)
- QRSL1 (glutaminyl-tRNA amidotransferase subunit QRSL1)
- RBM3 (RNA binding motif protein 3)
- OGFOD1 (2-oxoglutarate and iron dependent oxygenase domain containing 1)
- ELP6 (elongator acetyltransferase complex subunit 6)
- AP2B1 (adaptor related protein complex 2 subunit beta 1)
- ISG20L2 (interferon stimulated exonuclease gene 20 like 2)
- LOC100653061
- UBE2G2 (ubiquitin conjugating enzyme E2 G2)
- PLEKHB2 (pleckstrin homology domain containing B2)
- CASP6 (caspase 6)
- DNAJC22 (DnaJ heat shock protein family (Hsp40) member C22)
- SOWAHC (sosondowah ankyrin repeat domain family member C)
- TSR1 (TSR1 ribosome maturation factor)
